Organism: Homo sapiens
Source: Harmonizome dataset Tahoe Therapeutics Tahoe 100M Perturbation Atlas
Set type: drug perturbation
Association: gene-drug perturbation associations by differential expression of gene following drug perturbation
Measurement: gene expression by RNA-seq

Increased expression (100):
- ERO1A (endoplasmic reticulum oxidoreductase 1 alpha)
- HSP90B1 (heat shock protein 90 beta family member 1)
- ZNF292 (zinc finger protein 292)
- GOLGA4 (golgin A4)
- NAMPT (nicotinamide phosphoribosyltransferase)
- SSBP2 (single stranded DNA binding protein 2)
- HSPA5 (heat shock protein family A (Hsp70) member 5)
- EIF4A2 (eukaryotic translation initiation factor 4A2)
- ITGB1 (integrin subunit beta 1)
- TXNIP (thioredoxin interacting protein)
- KDM3A (lysine demethylase 3A)
- MINDY2 (MINDY lysine 48 deubiquitinase 2)
- PPP2R2A (protein phosphatase 2 regulatory subunit Balpha)
- LDHA (lactate dehydrogenase A)
- RBM39 (RNA binding motif protein 39)
- NUP58 (nucleoporin 58)
- UBR5 (ubiquitin protein ligase E3 component n-recognin 5)
- RNF145 (ring finger protein 145)
- HSPA9 (heat shock protein family A (Hsp70) member 9)
- QKI (QKI, KH domain containing RNA binding)
- NFAT5 (nuclear factor of activated T cells 5)
- RBPJ (recombination signal binding protein for immunoglobulin kappa J region)
- CDC73 (cell division cycle 73)
- KMT2E (lysine methyltransferase 2E (inactive))
- CCNL1 (cyclin L1)
- ADAM10 (ADAM metallopeptidase domain 10)
- MATR3 (matrin 3)
- NCKAP1 (NCK associated protein 1)
- EEF2 (eukaryotic translation elongation factor 2)
- HSP90AB1 (heat shock protein 90 alpha family class B member 1)
- GARS1 (glycyl-tRNA synthetase 1)
- USP3 (ubiquitin specific peptidase 3)
- ADAM9 (ADAM metallopeptidase domain 9)
- HDAC9 (histone deacetylase 9)
- SYNCRIP (synaptotagmin binding cytoplasmic RNA interacting protein)
- EZR (ezrin)
- HELZ (helicase with zinc finger)
- FLNB (filamin B)
- ECT2 (epithelial cell transforming 2)
- TFG (trafficking from ER to golgi regulator)
- CNOT6L (CCR4-NOT transcription complex subunit 6 like)
- ZMYM2 (zinc finger MYM-type containing 2)
- CD47 (CD47 molecule)
- PABPC1 (poly(A) binding protein cytoplasmic 1)
- UBA6 (ubiquitin like modifier activating enzyme 6)
- PGK1 (phosphoglycerate kinase 1)
- BRWD1 (bromodomain and WD repeat domain containing 1)
- TMSB4X (thymosin beta 4 X-linked)
- PTBP2 (polypyrimidine tract binding protein 2)
- ZEB1 (zinc finger E-box binding homeobox 1)
- PNISR (PNN interacting serine and arginine rich protein)
- RSRC2 (arginine and serine rich coiled-coil 2)
- HNRNPU (heterogeneous nuclear ribonucleoprotein U)
- NBAS (NBAS subunit of NRZ tethering complex)
- DYRK1A (dual specificity tyrosine phosphorylation regulated kinase 1A)
- NPM1 (nucleophosmin 1)
- FXR1 (FMR1 autosomal homolog 1)
- EEF1A1 (eukaryotic translation elongation factor 1 alpha 1)
- PRRC2C (proline rich coiled-coil 2C)
- TBL1XR1 (TBL1X/Y related 1)
- TXNRD1 (thioredoxin reductase 1)
- P4HA1 (prolyl 4-hydroxylase subunit alpha 1)
- CASC3 (CASC3 exon junction complex subunit)
- SCD (stearoyl-CoA desaturase)
- EML4 (EMAP like 4)
- PPP2R5E (protein phosphatase 2 regulatory subunit B'epsilon)
- XPO1 (exportin 1)
- WAC (WW domain containing adaptor with coiled-coil)
- TTC3 (tetratricopeptide repeat domain 3)
- RAB6A (RAB6A, member RAS oncogene family)
- PDIA6 (protein disulfide isomerase family A member 6)
- CRIM1 (cysteine rich transmembrane BMP regulator 1)
- B2M (beta-2-microglobulin)
- LUC7L2 (LUC7 like 2, pre-mRNA splicing factor)
- ROCK1 (Rho associated coiled-coil containing protein kinase 1)
- BCLAF1 (BCL2 associated transcription factor 1)
- PICALM (phosphatidylinositol binding clathrin assembly protein)
- TRA2A (transformer 2 alpha homolog)
- EVI5 (ecotropic viral integration site 5)
- ELOVL5 (ELOVL fatty acid elongase 5)
- PDIA3 (protein disulfide isomerase family A member 3)
- PPP1CB (protein phosphatase 1 catalytic subunit beta)
- MEF2A (myocyte enhancer factor 2A)
- FOXJ3 (forkhead box J3)
- KDM6A (lysine demethylase 6A)
- GSK3B (glycogen synthase kinase 3 beta)
- SPRED2 (sprouty related EVH1 domain containing 2)
- BNIP3L (BCL2 interacting protein 3 like)
- TAF1D (TATA-box binding protein associated factor, RNA polymerase I subunit D)
- PPP3CA (protein phosphatase 3 catalytic subunit alpha)
- ZFAND3 (zinc finger AN1-type containing 3)
- NCOR1 (nuclear receptor corepressor 1)
- BIRC6 (baculoviral IAP repeat containing 6)
- ANK2 (ankyrin 2)
- PTK2 (protein tyrosine kinase 2)
- BTAF1 (B-TFIID TATA-box binding protein associated factor 1)
- EPRS1 (glutamyl-prolyl-tRNA synthetase 1)
- MLLT10 (MLLT10 histone lysine methyltransferase DOT1L cofactor)
- IBTK (inhibitor of Bruton tyrosine kinase)
- ECPAS (Ecm29 proteasome adaptor and scaffold)

Decreased expression (100):
- TPT1 (tumor protein, translationally-controlled 1)
- PTMA (prothymosin alpha)
- GAPDH (glyceraldehyde-3-phosphate dehydrogenase)
- RPL35A (ribosomal protein L35a)
- B3GALT1 (beta-1,3-galactosyltransferase 1)
- RPL31 (ribosomal protein L31)
- RPS6 (ribosomal protein S6)
- BMP10 (bone morphogenetic protein 10)
- PDE4D (phosphodiesterase 4D)
- RPLP1 (ribosomal protein lateral stalk subunit P1)
- RPS23 (ribosomal protein S23)
- RPS13 (ribosomal protein S13)
- RPL9 (ribosomal protein L9)
- RPL34 (ribosomal protein L34)
- CPED1 (cadherin like and PC-esterase domain containing 1)
- VCL (vinculin)
- RPS8 (ribosomal protein S8)
- FOXP1 (forkhead box P1)
- CCND1 (cyclin D1)
- RPS25 (ribosomal protein S25)
- RPL37A (ribosomal protein L37a)
- RPLP2 (ribosomal protein lateral stalk subunit P2)
- GBE1 (1,4-alpha-glucan branching enzyme 1)
- TUBB4B (tubulin beta 4B class IVb)
- PDE4B (phosphodiesterase 4B)
- RPS24 (ribosomal protein S24)
- ACTG1 (actin gamma 1)
- RPL26 (ribosomal protein L26)
- RPS3 (ribosomal protein S3)
- YWHAB (tyrosine 3-monooxygenase/tryptophan 5-monooxygenase activation protein beta)
- RPS27A (ribosomal protein S27a)
- RPS29 (ribosomal protein S29)
- RPL38 (ribosomal protein L38)
- RPL30 (ribosomal protein L30)
- RPL19 (ribosomal protein L19)
- RPS21 (ribosomal protein S21)
- ZMYND8 (zinc finger MYND-type containing 8)
- AGAP1 (ArfGAP with GTPase domain, ankyrin repeat and PH domain 1)
- RPL23 (ribosomal protein L23)
- RFC3 (replication factor C subunit 3)
- MYL12B (myosin light chain 12B)
- SMC4 (structural maintenance of chromosomes 4)
- EGFR (epidermal growth factor receptor)
- NBEA (neurobeachin)
- SLC38A2 (solute carrier family 38 member 2)
- RPL7A (ribosomal protein L7a)
- RPS19 (ribosomal protein S19)
- RBMS3 (RNA binding motif single stranded interacting protein 3)
- ENO2 (enolase 2)
- RPS16 (ribosomal protein S16)
- RPS12 (ribosomal protein S12)
- TAS2R14 (taste 2 receptor member 14)
- INTS6 (integrator complex subunit 6)
- RPL37 (ribosomal protein L37)
- HSP90AA1 (heat shock protein 90 alpha family class A member 1)
- MKI67 (marker of proliferation Ki-67)
- TUBA1B (tubulin alpha 1b)
- SEPTIN9 (septin 9)
- RPL11 (ribosomal protein L11)
- ANKRD17 (ankyrin repeat domain 17)
- NOP56 (NOP56 ribonucleoprotein)
- UGGT2 (UDP-glucose glycoprotein glucosyltransferase 2)
- CYB5B (cytochrome b5 type B)
- RPL27A (ribosomal protein L27a)
- TM4SF1 (transmembrane 4 L six family member 1)
- AEBP2 (AE binding protein 2)
- PDE7B (phosphodiesterase 7B)
- RPL15 (ribosomal protein L15)
- RPL36A (ribosomal protein L36a)
- MICAL2 (microtubule associated monooxygenase, calponin and LIM domain containing 2)
- S100A9 (S100 calcium binding protein A9)
- KPNB1 (karyopherin subunit beta 1)
- GSE1 (Gse1 coiled-coil protein)
- LOC102724023 (glutamine amidotransferase class 1 domain containing 3B)
- CENPF (centromere protein F)
- DIAPH3 (diaphanous related formin 3)
- TBCA (tubulin folding cofactor A)
- ASPH (aspartate beta-hydroxylase)
- ITGA10 (integrin subunit alpha 10)
- RRM2 (ribonucleotide reductase regulatory subunit M2)
- RPS27 (ribosomal protein S27)
- NFE2L2 (NFE2 like bZIP transcription factor 2)
- HERC4 (HECT and RLD domain containing E3 ubiquitin protein ligase 4)
- PSD3 (pleckstrin and Sec7 domain containing 3)
- PCNX4 (pecanex 4)
- BCOR (BCL6 corepressor)
- UQCRB (ubiquinol-cytochrome c reductase binding protein)
- GPATCH8 (G-patch domain containing 8)
- GNB1 (G protein subunit beta 1)
- ALDH1A2 (aldehyde dehydrogenase 1 family member A2)
- COX4I1 (cytochrome c oxidase subunit 4I1)
- S100A10 (S100 calcium binding protein A10)
- ASH1L (ASH1 like histone lysine methyltransferase)
- HSPB1 (heat shock protein family B (small) member 1)
- ZSWIM6 (zinc finger SWIM-type containing 6)
- CUX1 (cut like homeobox 1)
- PITPNC1 (phosphatidylinositol transfer protein cytoplasmic 1)
- HMGB1 (high mobility group box 1)
- RPS5 (ribosomal protein S5)
- N4BP2L2 (NEDD4 binding protein 2 like 2)

Set: Gefitinib_SNU-1
Gefitinib perturbation in SNU-1 cell line (Tahoe Therapeutics)
